# Crem KO mouse GSE29592 sample 2558

Organism: Mus musculus
Source: Enrichr library Gene Perturbations from GEO
Set type: genes differentially expressed after knockdown, knockout, mutation or overexpression of the named gene
Resource: http://www.ncbi.nlm.nih.gov/geo/

Up-regulated or higher (354):
2410024N13Rik 2610008E11Rik 4632427E13Rik 4930544G11Rik 9330159F19Rik 9530009G21Rik 9530091C08Rik A830039N20Rik AA987161 Aadac Aadat Abcb11 Acaa1b Acbd5 Acox2 Acsm1 Acvr1c Acyp2 Adap1 Adh4 AF366264 Agt AI182371 AI503316 AI987944
Aldh8a1 Aldob Ambp Angptl3 Apoa1 Apoa2 Apoa5 Apob Apoc1 Apoc3 Apoh Apol6 Apon Aqp11 Arhgap5 Arhgap6 Arid4b Aspn Atp13a3 Atrx Azgp1 B130006D01Rik B3galt2 Baat BC003331
BC005561 BC025446 BC034902 BC089597 BC094916 Bcap29 Bclaf3 Bdp1 Bhmt C1galt1 C4bp Cav2 Cbs Ccar1 Ccdc3 Ccdc66 Cd2ap Cdc50a Cdh6 Cdsn Ces1g Ces2a Ces3a Ces3b Cfhr1
Cfi Chm Cideb Cimap1c Clock Cmtm8 Cntln Cpn2 Cps1 Cst5 Cwf19l2 Cyp27a1 Cyp2c70 Cyp2d11 Cyp2d13 Cyp2d26 Cyp2d9 Cyp3a11 Cyp3a25 Cyp3a44 Cyp4a12a Cyp4a12b Cyp4a14 Cyp4f15 D3Ertd751e
Dbt Defb5 Dek Dio1 Crp Dmrt2 Dnajc21 Dnajc22 Dsel Dynlt3 Dzip3 Echdc1 Eci3 Eea1 Eif2s3y Eif5b Elovl6 Entpd8 Erbin Esf1 Fabp1 Fabp2 Fads3 Fah Fbp1
Fcho2 Fga Fgb Fgg Firre Gcc2 Gdpd3 Gjb1 Gm10033 Gm10759 Gm10768 Gm13375 Gm13570 Gm14403 Gulp1 Gypc H1f2 H2-Ea H2-T10 H2-T22 H2-T24 H4c9 Haao Hamp Hao1
Hddc3 Herc6 Hgd Hmgn5 Hnf4a Hook3 Hoxc8 Hpd Hpx Hsd17b13 Hsd17b6 Hycc2 Ido2 Ifit1 Ifna16 Ift74 Ikzf5 Inhca Irs3 Kif5b Klhl24 Klk1b22 Kng1 Lmbrd2 Lrch2
Lrrc58 Lrrcc1 Ltc4s Luc7l3 Lztfl1 Malat1 Pcm1 Mbl2 Mblac2 Mbnl2 Mecr Meg3 Meiob Mgam Mgst2 Mia2 Mir10a Mir200c Mir29b-2 Mir29c Mir379 Mir568 Mir680-1 Mir99a Mogat1
Mpp7 Mtarc1 Mug1 Mug7-ps Mup3 Myl1 Mysm1 Nabp1 Nat8f2 Nat8f5 Nbeal1 Nfib Nipbl Nnmt Npr3 Nrip1 Nsdhl Or1j15 Or52l1 Or52s1b Or6c8 Or9g8 Orm2 Otc P2ry10b
Pabpc4l Pah Palmd Pals2 Pank3 Pbrm1 Pcdhb19 Pcmtd1 Phip Phxr4 Pigr Pisd-ps3 Pkp2 Pla2g12b Plg Pmvk Pnisr Pnpla8 Polr1f Rbp7 Pou2f1 Ppp4r3b Prg4 Prpf40a Ptger3
Ptpn4 Pzp2 Raet1a Rbm25 Reep6 Ren1 Rgcc Rgs5 Riok3 Rock1 Rock2 Rp2 Rsbn1l Saa2 Samd9l Sclt1 Septin7 Serpina1c Serpina1d Serpina3k Serpina3m Serpinc1 Serpinf2 Sgcd Sgk2
Slc10a1 Slc10a5 Slc15a2 Slc16a7 Slc17a2 Slc17a3 Slc22a30 Slc24a3 Slc27a2 Slc2a4 Slc2a5 Slc38a3 Slc6a13 Slf1 Smarca1 Smc4 Smc6 Smim10l1 Sntb1 Spock3 Ssb Stard4 Strbp Tas2r135 Thoc2
Thoc2l Thrb Timp4 Tmed5 Tmem182 Tmem184c Tmem196 Tmem79 Tmt1b Tpr Trim12c Trip11 Tshr Ttr Tut4 U2surp Ube2v2 Ucp3 Ugt2b1 Ugt2b34 Ugt2b36 Ugt3a2 Uox Vmn2r13 Vnn3
Vtn Wfdc21 Xiap Ythdf3 Zc3h6 Zfc3h1 Zfp120 Zfp125 Zfp160 Zfp280d Zfp292 Zfp442 Zfp457 Zfp518a Zfp638 Zfp65 Zfp654 Zfp72 Zfp729a Zfp759 Zfp930 Zfp935 Zfp938 Zfp942 Zfp943
Zfp958 Zfp975 Zfp983 Zfx

Down-regulated or lower (246):
1700010I14Rik, 1810030O07Rik, 2700046A07Rik, Abca6, Abhd2, Abr, Acan, Ace2, Acot10, Acsbg1, Adamts1, Adipoq, Afap1l2, Afg2a, Ago1, Amotl2, Arpc5, Atp1b2, AW551984, AY036118, Bag3, Banp, BC005537, Bcan, Brms1l,
Ca3, Cacna1h, Capg, Cbx4, Ccdc117, Ccl3, Ccn1, Cd163, Cd38, Cdhr5, Cemip2, Ces1d, Cetn4, Cfap20dc, Cfd, Champ1, Chka, Chst11, Clec4n, Cnn2, Cpa4, Cpox, Cstdc2, Ctps1, Cxcl14,
Cxcr4, Cyp17a1, Cyp2e1, D630004N19Rik, D7Ertd443e, Dact1, Dcp1a, Ddit4, Dnaja1, Dnajb1, Dock1, Ecm2, Efhd1, Egfl6, Eid1, Elmo1, Epha2, Ero1b, Ets2, Exoc1, F13a1, Fat1, Fkbp14, Fkbp5, Frmd6,
Gabrg2, Gadd45b, Gata1, Gata3, Gem, Gimap4, Gjd2, Glb1l3, Gldn, Gm5148, Gpr137b, Gprc5b, Grk5, Gspt2, Gtf3c2, Gtf3c4, H2-Eb1, H2-M2, Hao2, Heatr1, Hoxb8, Hspa1b, Hsph1, Ier5, Igf2r,
Igfbp5, Igkv6-15, Il1b, Itga9, Itgax, Jam3, Jcad, Jun, Kcnk1, Klhdc8a, Klhl23, Klhl29, Knop1, Lama1, Lats2, Lum, Lyz1, Mab21l2, Macir, Mamdc2, Mansc1, Mapt, Mcm3, Mcm6, Mest,
Minar2, Mir369, Mir377, Mpeg1, Mtrr, Mycn, Myo19, Naip5, Nat8f4, Nek5, Neurl1b, Niban1, Npy1r, Nr4a1, Nt5c1a, Nt5dc3, Nt5e, Nudt11, Oca2, Olfml2a, Or2t48, Or2y12, Osgin1, Otud1, P4ha1,
Paqr8, Per2, Phospho2, Phox2b, Pigh, Pim1, Pip5k1b, Pla2g2f, Pla2g5, Plcl2, Plk2, Polh, Ppp1r17, Ppp1r21, Prcp, Prrg3, Psat1, Ptgis, Ptn, Pttg1, Qtrt2, Rab27a, Rab6b, Rai2, Retnla,
Rit2, Rragb, Rragd, Rras2, Rspo3, Rtn4rl1, Scube3, Sde2, Serpina6, Serpinb6b, Sfrp1, Sh2d4a, Shh, Sik1, Simc1, Slc25a37, Slc38a1, Slc39a6, Slc40a1, Slc41a1, Slc41a3, Slc45a3, Slc7a1, Slc7a5, Slit1,
Snord14e, Snord37, Snx6, Spart, Spata13, Specc1l, Spin1, Srd5a1, Srsf3, Steap1, Stx7, Susd3, Sytl4, Tacr2, Taf1a, Tbx3, Tcaf2, Tex30, Tgfb3, Thbs1, Thumpd3, Tmem200a, Tmem255a, Tmem45b, Tnnt2,
Tra2b, Trib2, Trim12a, Trim30d, Ublcp1, Ubr7, Uchl1, Ucp1, Ugcg, Urb2, Usp17ld, Uspl1, Vat1l, Vegfa, Vnn1, Wee1, Wfdc17, Wfdc6a, Wwc1, Zfp830, Zfp87

Study: GSE29592
